Silenced gene: TMEM185B
Species: Homo sapiens
Database: CM4AI KOLF21J CRISPRi Gene Perturbation Atlas, Harmonizome

Up-regulated genes (255):
ABCA1, ABCA6, ADAMTS15, AKAP8, ANKRD53, ANXA2R, AOAH, AOC3, APOB, ARHGDIB, ARL13A, ARSI, ASCL2, ATG12, B3GNT9, BORCS7, BRDT, BUB1B, C19orf53, C2CD5, C9, CA3, CALCA, CARMIL1, CARMIL3,
CBLIF, CCDC197, CCDC198, CCNG2, CD226, CD6, CDK19, CENPC, CFAP100, CFB, CFHR4, CLCNKA, CLN5, CNTNAP2, CORT, COXFA4L2, CPLX4, CRB1, CSAG3, CTH, CTNNBIP1, CTXND1, CYP4F12, DDX11, DENND2C,
DGUOK, DMBX1, DMRT1, DMRTB1, DNAH8, DNAJC5G, DPH5, DPPA3, EDN1, EFEMP1, ELAVL4, ELP5, EML1, ERVFRD-1, ERVW-1, F2, F5, FBXO40, FGD2, FIBCD1, FOXA1, GBP4, GCKR, GOLGA8H, GPN3,
GSG1, GSTA1, GSTT2, GYPE, GYS2, H2BK1, HBA1, HBA2, HCLS1, HCRTR2, HEATR5A, HEXD, HIGD2A, HIPK1, HK3, HKDC1, HOATZ, HRG, HRH4, IFIT1B, IL12RB1, IL21R, IRX3, IRX5, ITGA10,
ITGAX, ITPRID1, KASH5, KCNMB3, KIF5A, KIRREL3, KLF2, KLHL13, KMO, KRT86, LDHAL6A, LEP, LIN7A, LPL, LPO, LRG1, LRIT3, LRRC25, LRRC32, LRRD1, LRRK1, LRRN4CL, LY6G6D, LYZL6, MAB21L1,
MACC1, MAFK, MAGED4, MAGEL2, MAMDC4, MAS1, MBNL3, METAP2, MINDY4B, MIP, MLN, MMP12, MOGS, MS4A5, MSX2, MTNR1B, MTSS2, MYOC, MYOCOS, MYOG, MYOZ2, NEU4, NHERF4, NOTO, NOTUM,
NPIPB9, OPN5, OR10A4, OR2A1, OR51B2, OSGIN1, PAQR5, PAX3, PCGF6, PDCD1LG2, PDE6G, PDYN, PHF24, PIK3IP1, PKD1L1, PKP2, PLA2G3, PLA2G4D, PLVAP, PPBP, PPP1R27, PRAP1, PROP1, PRSS41, PTGS2,
QKI, QRFP, RASSF6, RBP3, REN, RERGL, RHCG, RNF17, RSPH4A, RSPO3, RXRG, S100A1, S100A14, SBSN, SERINC4, SERPINB2, SERTM2, SH3YL1, SLC22A1, SLC25A12, SLC27A2, SLC6A12, SLC7A4, SLCO6A1, SLITRK6,
SMLR1, SOST, SPICE1, SPINK14, SPINT3, SSX3, STC2, TACR2, TAFA2, TAS2R1, TBATA, TBC1D21, TCEAL7, TEX11, TEX48, THAP12, TIE1, TMC2, TMED6, TMEM121, TMEM156, TMEM171, TNFRSF13B, TP53I3, TPRX1,
TRIM15, TRIM29, TRIM55, TSPAN1, TTC21B, TTK, TYMP, ULBP1, URB1, UTS2R, VLDLR, VSIG10L2, VSIR, VSTM1, VTCN1, XCR1, ZCCHC12, ZCCHC14, ZDHHC7, ZGLP1, ZNF212, ZNF398, ZNF432, ZNF446, ZNF491,
ZNF560, ZNF646, ZNF845, ZRANB1, ZSWIM2
